Organism: Homo sapiens
Source: Harmonizome dataset CMAP Signatures of Differentially Expressed Genes for Small Molecules
Set type: small molecule perturbation
Association: gene-small molecule associations by differential expression of gene following small molecule perturbation
Measurement: gene expression by microarray

Increased expression (99):
- RIGI (RNA sensor RIG-I)
- SULT1A2 (sulfotransferase family 1A member 2)
- NPR3 (natriuretic peptide receptor 3)
- GABRA2 (gamma-aminobutyric acid type A receptor subunit alpha2)
- TMEM259 (transmembrane protein 259)
- STARD5 (StAR related lipid transfer domain containing 5)
- CSE1L (chromosome segregation 1 like)
- SLC7A8 (solute carrier family 7 member 8)
- SUN1 (Sad1 and UNC84 domain containing 1)
- RAD23B (RAD23 nucleotide excision repair protein B)
- ALDH4A1 (aldehyde dehydrogenase 4 family member A1)
- NABP1 (nucleic acid binding protein 1)
- PDE8B (phosphodiesterase 8B)
- TOX (thymocyte selection associated high mobility group box)
- THOC5 (THO complex subunit 5)
- TCL6 (T cell leukemia/lymphoma 6)
- ETS1 (ETS proto-oncogene 1, transcription factor)
- TFAP2C (transcription factor AP-2 gamma)
- WWP2 (WW domain containing E3 ubiquitin protein ligase 2)
- FZD1 (frizzled class receptor 1)
- MYB (MYB proto-oncogene, transcription factor)
- DBP (D-box binding PAR bZIP transcription factor)
- DDX6 (DEAD-box helicase 6)
- ACADS (acyl-CoA dehydrogenase short chain)
- TLE1 (TLE family member 1, transcriptional corepressor)
- STK17B (serine/threonine kinase 17b)
- ZNF79 (zinc finger protein 79)
- PTN (pleiotrophin)
- OCLN (occludin)
- ATXN7L1 (ataxin 7 like 1)
- HOXC13 (homeobox C13)
- SFTPB (surfactant protein B)
- ZKSCAN3 (zinc finger with KRAB and SCAN domains 3)
- ALS2CL (ALS2 C-terminal like)
- CCNG2 (cyclin G2)
- RERE (arginine-glutamic acid dipeptide repeats)
- ZNF222 (zinc finger protein 222)
- FCMR (Fc mu receptor)
- SPPL2B (signal peptide peptidase like 2B)
- BAZ1B (bromodomain adjacent to zinc finger domain 1B)
- VEZT (vezatin, adherens junctions transmembrane protein)
- CTSK (cathepsin K)
- SNX13 (sorting nexin 13)
- HNF1B (HNF1 homeobox B)
- ZFHX3 (zinc finger homeobox 3)
- NPM3 (nucleophosmin/nucleoplasmin 3)
- NDE1 (nudE neurodevelopment protein 1)
- TTC38 (tetratricopeptide repeat domain 38)
- IFT74 (intraflagellar transport 74)
- HNRNPA3P1 (heterogeneous nuclear ribonucleoprotein A3 pseudogene 1)
- SLC30A5 (solute carrier family 30 member 5)
- FUT6 (fucosyltransferase 6)
- CASP1 (caspase 1)
- TRIM25 (tripartite motif containing 25)
- PDAP1 (PDGFA associated protein 1)
- MXD4 (MAX dimerization protein 4)
- FKBP10 (FKBP prolyl isomerase 10)
- RRAGD (Ras related GTP binding D)
- ZNF174 (zinc finger protein 174)
- MTSS2 (MTSS I-BAR domain containing 2)
- CEP162 (centrosomal protein 162)
- AKAP13 (A-kinase anchoring protein 13)
- MAP3K20 (mitogen-activated protein kinase kinase kinase 20)
- PRDM10 (PR/SET domain 10)
- FGF13 (fibroblast growth factor 13)
- TBX2 (T-box transcription factor 2)
- GK (glycerol kinase)
- SETDB1 (SET domain bifurcated histone lysine methyltransferase 1)
- RGS10 (regulator of G protein signaling 10)
- RAB11FIP3 (RAB11 family interacting protein 3)
- SOCS3 (suppressor of cytokine signaling 3)
- SYNPO (synaptopodin)
- USP6NL (USP6 N-terminal like)
- SLC1A7 (solute carrier family 1 member 7)
- AP3B1 (adaptor related protein complex 3 subunit beta 1)
- JAG1 (jagged canonical Notch ligand 1)
- FGF1 (fibroblast growth factor 1)
- SNAPC3 (small nuclear RNA activating complex polypeptide 3)
- MAPK14 (mitogen-activated protein kinase 14)
- MECP2 (methyl-CpG binding protein 2)
- CDK3 (cyclin dependent kinase 3)
- SNAPC5 (small nuclear RNA activating complex polypeptide 5)
- MPPE1 (metallophosphoesterase 1)
- CYRIB (CYFIP related Rac1 interactor B)
- MFGE8 (milk fat globule EGF and factor V/VIII domain containing)
- AURKA (aurora kinase A)
- BTN3A1 (butyrophilin subfamily 3 member A1)
- SCD5 (stearoyl-CoA desaturase 5)
- PATZ1 (POZ/BTB and AT hook containing zinc finger 1)
- PCYT1A (phosphate cytidylyltransferase 1A, choline)
- CCDC88C (coiled-coil and HOOK domain protein 88C)
- TRAK1 (trafficking kinesin protein 1)
- RAB2A (RAB2A, member RAS oncogene family)
- CALML4 (calmodulin like 4)
- ETV1 (ETS variant transcription factor 1)
- SRPX2 (sushi repeat containing protein X-linked 2)
- HTT (huntingtin)
- GGA2 (golgi associated, gamma adaptin ear containing, ARF binding protein 2)
- ALDH3A1 (aldehyde dehydrogenase 3 family member A1)

Decreased expression (98):
ACOT8, AEN, ANOS1, AP1G2, ARFGAP1, ARHGEF28, ATAD5, BDNF, C12orf43, CALCOCO1, CCDC91, CCN3, CCRL2, CFAP44, CHKB, CHST10, CTNNBIP1, DAPP1, DCLRE1A, DLEU2, DSE, DYRK4, EEIG1, EHHADH, ERCC5,
ERCC6, EVPL, FAM3A, FGD1, GNAZ, GRWD1, HDAC4, HDAC5, HSPB8, IFT46, INCENP, ING3, ISL1, JMJD4, JUNB, KIAA0753, KIRREL1, KLC2, KLHL12, KRT8P12, LZTR1, MAST3, MCM3AP-AS1, MOGS, MTNAP1,
MUTYH, MYL5, NDUFAF7, NXPE3, PACSIN3, PALS2, PARN, PIEZO1, PLD3, POLA2, PPP1R9A, PPP3R1, PTPN14, RAB11FIP1, RAD51AP1, RAD54L2, RANBP17, RBM47, RHBDF1, ROGDI, RPL7A, SETD1B, SEZ6L2, SFMBT1, SLC19A2,
SLC26A6, SLC36A1, SMG1, SNX16, ST6GALNAC2, STARD13, STX17, TCIRG1, TGFB3, TMC5, TMEM127, TMEM177, TMEM268, TRAPPC11, TTBK2, TTC4, USP5, WDR37, ZBED1, ZDHHC18, ZNF415, ZNF574, ZXDC

Set: berberine-7143
